# CPC018 MCF7 6H-piceatannol-10.0

Organism: Homo sapiens
Source: Enrichr library LINCS L1000 Chem Pert
Set type: genes differentially expressed after treatment with a drug or compound
Resource: https://clue.io/

Up-regulated or higher (64):
SYTL2, ARHGAP12, DSG2, CHD3, DNAH3, ITCH, HIGD1A, CYP2E1, EDEM1, PSG3, CDO1, AAK1, BHMT2, BCL10, TMEM258, TSPAN3, CRTC3, CNMD, AOX1, DCAF11, USP14, CCR9, ZWINT, HNRNPH2, EIF4B,
BCKDK, AGL, FLNA, IGHM, SNAP25, NOTCH1, C6orf62, CCR3, IFNA2, LOXL1, KCND3, LSM14A, CCKAR, H2AC11, BMP2K, ARHGAP26, CREB1, MBNL2, CLPP, EP400, AP3S2, CRY2, CRBN, NAXD, DKC1,
OAS1, ELK4, ESR1, DNTTIP2, ARHGDIA, STX1A, DSP, ABR, CLEC16A, PTK2B, CEP76, AMT, AMZ2, ACAA1

Down-regulated or lower (20):
ACVR1B AKTIP ATG9A CCHCR1 CHRNA5 COPS7B COPS8 CTDP1 CTDSP1 EYA2 GFUS HAX1 HBB KIF17 KIRREL1 MLLT11 PIGF RALGDS SHTN1 TNFRSF4
